Genes Down-Regulated Upon Heat Shock In Quadriceps Of Hsf1 KO Mice GSE95602
Homo sapiens, Enrichr library HDSigDB Human 2021

Study: GSE95602
Set type: gene signatures collected for Huntington's disease research
Resource: https://www.hdinhd.org/

Genes (19):
- ARHGAP18 (Rho GTPase activating protein 18)
- BHLHA9 (basic helix-loop-helix family member a9)
- CALR4P (calreticulin 4, pseudogene)
- DHTKD1 (dehydrogenase E1 and transketolase domain containing 1)
- IGFBP1 (insulin like growth factor binding protein 1)
- INTS6L (integrator complex subunit 6 like)
- IQCE (IQ motif containing E)
- NETO1 (neuropilin and tolloid like 1)
- NXPE2 (neurexophilin and PC-esterase domain family member 2)
- SCAI (suppressor of cancer cell invasion)
- SERTAD4 (SERTA domain containing 4)
- SIX4 (SIX homeobox 4)
- SLC25A18 (solute carrier family 25 member 18)
- SOX15 (SRY-box transcription factor 15)
- SRD5A3 (steroid 5 alpha-reductase 3)
- TRIB2 (tribbles pseudokinase 2)
- TYRP1 (tyrosinase related protein 1)
- ZNF780A (zinc finger protein 780A)
- ZNF780B (zinc finger protein 780B)
